KDR knockdown 96h HT29
Homo sapiens, Enrichr library L1000 Kinase and GPCR Perturbations

Set type: genes differentially expressed after knockdown, knockout, mutation or overexpression of the named gene
Resource: https://clue.io/

Up-regulated or higher (300):
AAK1, ABCA2, ABHD6, ACKR2, ACR, ACRV1, ADAMTS13, ADCY10, ALPK1, ALX1, ANGEL1, ANKH, ANKMY1, ANP32A, ANXA2P3, AP2A2, APH1A, ARL15, ATG4B, BABAM2, BRD7P3, BTN2A1, BTN2A2, BTRC, C2CD2,
C8orf44, CACNB2, CARS1, CASP5, CBLB, CCDC144A, CCDC70, CD226, CDK5R2, CDK7, CDKL2, CEND1, CEP164, CFAP43, CHRNA10, CIRSR, CLASP1, CLN8, CLOCK, COL4A3, COLQ, COPB2, COQ8B, CSF2, CST4,
CT62, CYLC1, CYP17A1, CYTH3, DBF4B, DCAF4, DCTN1, DDR1-DT, DHX38, DICER1, DNAJC16, DOP1A, DRAP1, DTNB, DVL1, DYM, DYNC2LI1, ECD, EDA, EEA1, EEF1A1, ELOA2, EMSY, ENTPD1, EPB41L5,
ERC2-IT1, FAM224A, FAM53C, FARS2, FCAR, FGFR1, FKBP14, FLJ13224, FN3K, FOXA2, FRAS1, FXYD7, GALT, GBF1, GIGYF2, GLS, GPR135, GPR75, GPX5, GSG1, GSTT4, GTF2H3, H2BC3, HABP4, HCN2,
HES2, HIF1AN, HOXD9, HS3ST3B1, HSPA12A, HTR2A, HTR5A, IBA57, IFNA6, IGH, IL17A, IL23A, INF2, INPP1, IPCEF1, IQSEC1, IRS4, IZUMO4, KCNA4, KCNC1, KCNIP2, KCNJ9, KDM6B, KIR2DL1, KIR3DX1,
KLHL20, KRT31, KRT33A, KRTAP4-7, LAGE3, LDHAL6B, LHPP, LILRB1, LINC00837, LINC01565, LINC01711, LOC100130741, LOC100507164, LOC729164, LRP1B, LUZP2, LY9, MAGOH2P, MAP1A, MAP2K5, MAP2K6, MAPRE3, MBL1P, MCF2, MDM2,
MEF2D, MEPE, MINDY3, MMP17, MOGAT2, MOSPD3, MTRF1L, MTSS2, MYH7B, MYLK, N4BP2L2, N4BP2L2-IT2, NECTIN1, NEURL1, NEUROD4, NIPAL3, NLGN3, NOS1, NOS3, NPPA, NR2C2, NR3C1, NRDC, NSD3, NUP133,
OBSL1, OR7C1, PACC1, PAK1, PART1, PBXIP1, PCDH11Y, PCDHB12, PDCD11, PDX1, PHF24, PHLDA2, PID1, PIK3C3, PIWIL1, PKNOX2, PLCB2, PLOD3, PRDM4, PRKAG2, PRKAR1B, PRKAR2A, PRKN, PRPS1L1, PSG11,
PSMD13, PSMD4, RAB33A, RAB3GAP1, RAB6A, RAE1, RARB, RFPL2, RGS7, RHEB, RNF13, ROS1, RPL35A, RREB1, RTF2, SAP30L-AS1, SBNO1, SCN7A, SEMA4F, SEMA4G, SEMA7A, SERGEF, SH2D3C, SIRT2, SIRT3,
SLC12A6, SLC25A4, SLC27A3, SLC49A3, SLC67A1-AS, SLC68A1, SMPD1, SMPD3, SNRNP35, SNW1, SORBS3, SOS2, SPG21, SPINT3, SPP1, SPTBN4, SPTLC3, ST3GAL2, STAM, STK38, STN1, SULT4A1, SUPT20H, SYNGR3, SYNRG,
TAOK2, TAPT1, TAS2R7, TBC1D2B, TBCC, TCF25, TCTN1, TEX41, TJAP1, TMEM212, TNFRSF8, TNP2, TRA2A, TRAPPC3, TRD, TRMO, TTC39A, TTLL5, TUB, TXNL4B, UBQLN3, UBR2, URB1, UROS, USP34,
VENTXP1, VEZT, VHL, VILL, VPS37A, VPS41, VPS53, WASHC5, WDR7, XYLB, ZAP70, ZBTB43, ZMIZ1, ZMYM5, ZMYND8, ZNF10, ZNF222, ZNF224, ZNF3, ZNF408, ZNF493, ZNF711, ZNF76, ZNF778, ZSCAN26

Down-regulated or lower (300):
CSH2, PARVB, INSL6, MAP7D3, RPL32, CENPI, LOC400084, QTMAN, SUMO4, C2CD5, NAA10, RFC1, PRDM16, NUP50, GAN, RPL12, HCG4B, NCAPH2, NUP205, H3-3B, RPS12, RPS16, DPH2, DDAH1, EXOSC2,
SLC22A2, LOC100129250, RPL30, SEC61A1, TBX1, BICRA, RPL23A, CDC25A, BMP4, IMPDH1, NOL12, WRNIP1, POU3F2, HTR1F, HCN4, ZNF205-AS1, RPL7A, TUBA3D, ZBTB7C, MCM4, POU6F1, MSH6, ARHGEF40, TRNAU1AP, CGGBP1,
PRSS3, GTF2A1, ESRRB, PIGF, SMC4, HNRNPU, ZCCHC4, RPS23, CMKLR1, GINS3, SPDL1, GMEB2, BRCA2, HRH4, PCGF3, MATN1, DPF3, NKX2-8, TFDP1, CCDC87, MYO7B, FGF16, ZNF507, P2RY1, LIM2,
PTPRB, OIP5, NFKB2, NPVF, BMP6, TBX4, RPL27, RAD51B, SLC25A40, IARS2, DGKE, SLC9A3, GJA9, PSME1, NUP93, PAX9, MYCT1, REEP5, NEIL3, STMN1, OR7E24, GRIA1, CBX5, GTSE1, SLC19A4P,
RPS19, APOL2, SPSB3, POLR2A, TAF4, ZNF79, SAP30L, TRIM17, TAL1, EIF4ENIF1, KANK3, COL19A1, TMEM59L, RPL7, RRH, MAPK4, NRF1, PAPPA2, TLL2, NR1H3, DCLRE1B, GRIA4, PML, TM9SF2, PCDHGB6,
SLC5A7, PARPBP, TNNI3K, CLDN14, ZNF324B, UCHL5, ART4, CPLANE2, AGAP2, RPSA, MAPK11, MCM3, LY6G6E, PURG, EZH2, RPS18, SHPK, ST8SIA2, FH, ADGRE5, RPA1, PLA2R1, ZNF480, OPRM1, KRT3,
RPUSD2, NUP188, RPL19, RPL9, ELAC1, SHMT1, HAUS7, MAST2, TMEM238L, ANKRD36BP2, RPS15A, TOP3A, CPVL, FBXO4, PSMC3IP, SLC13A1, MTNAP1, API5, FBXO3, RPS3A, NUP85, RAD51, ZBTB44, RPL13A, CCDC82,
ELF2, OPN1SW, TCF15, AP4S1, KRT19P2, SEMA3D, RPL10L, PCDHGA11, GEMIN2, ZBTB14, SLC19A3, DPYSL4, TRMT9B, NR2F6, ADAM20, SRPX2, USP2, AKAP5, BTC, TIMELESS, GID8, LSM5, KIAA0087, ZNF484, CCNB2,
CREBZF, PIP, CYREN, LRAT, DSN1, SIGLEC8, SLC12A4, TAFAZZIN, GPR32, RPS29, BUB1, HCFC1, FAM120C, PDGFB, NDRG4, KIF2C, CDCA3, PSPN, USP22, ADRA1D, NPY2R, GLOD4, PPARA, RPLP1, AVP,
U2AF2, PRCP, PPP4R4, EMC9, PCDHA2, TREX1, WNT6, RPS20, TRIM46, RPL41, HJURP, MKRN7P, SLC18A3, RPL39, ISOC2, PTPN1, AVPR2, CNTFR, MASP1, ECH1, TRAIP, PVT1, PRDM9, NSDHL, RXFP3,
DDX19A, NASP, SMG7-AS1, FANCA, CEP72, ZNF510, KRT37, SUMO2, AP4E1, MGAT1, WNT16, DMC1, DSCC1, HERC3, PIAS2, NT5M, ATP6AP1, SLC34A1, GRIK1, NAA40, MID2, CDK13, DUOX1, CTRL, MED31,
UCP3, INPP5J, CHST7, RCE1, WWC3, EPHA1, PLK4, LTC4S, CPLX2, CENPA, CAD, OPRL1, PIMREG, PTPN21, RBBP9, TMEM223, RPS24, CYP1A2, NDUFAF5, ZNF696, OR2J2, BFSP2, NTN3, ATP6V0A2, MRPS2
